Organism: Homo sapiens
Source: Enrichr library Proteomics Drug Atlas 2023
Set type: proteins whose abundance changes after treatment with a compound
Resource: https://www.nature.com/articles/s41587-022-01539-0

Up-regulated or higher (148):
- AASS (aminoadipate-semialdehyde synthase)
- ABHD2 (abhydrolase domain containing 2, acylglycerol lipase)
- ABHD3 (abhydrolase domain containing 3, phospholipase)
- ACACA (acetyl-CoA carboxylase alpha)
- ACACB (acetyl-CoA carboxylase beta)
- ACAT2 (acetyl-CoA acetyltransferase 2)
- ACLY (ATP citrate lyase)
- ACSL1 (acyl-CoA synthetase long chain family member 1)
- ACSL4 (acyl-CoA synthetase long chain family member 4)
- ACSS2 (acyl-CoA synthetase short chain family member 2)
- ADGRG1 (adhesion G protein-coupled receptor G1)
- AGPAT4 (1-acylglycerol-3-phosphate O-acyltransferase 4)
- ALDOC (aldolase, fructose-bisphosphate C)
- APOB (apolipoprotein B)
- APOE (apolipoprotein E)
- AREG (amphiregulin)
- ARHGEF28 (Rho guanine nucleotide exchange factor 28)
- ATP6V1F (ATPase H+ transporting V1 subunit F)
- BAG4 (BAG cochaperone 4)
- BANF1 (barrier to autointegration nuclear assembly factor 1)
- BLZF1 (basic leucine zipper nuclear factor 1)
- CDKN1A (cyclin dependent kinase inhibitor 1A)
- CHAC1 (ChaC glutathione specific gamma-glutamylcyclotransferase 1)
- CORO2B (coronin 2B)
- COX5A (cytochrome c oxidase subunit 5A)
- CYP4F11 (cytochrome P450 family 4 subfamily F member 11)
- CYP51A1 (cytochrome P450 family 51 subfamily A member 1)
- DBI (diazepam binding inhibitor, acyl-CoA binding protein)
- DHCR24 (24-dehydrocholesterol reductase)
- DHCR7 (7-dehydrocholesterol reductase)
- DNAJC15 (DnaJ heat shock protein family (Hsp40) member C15)
- DPY30 (dpy-30 histone methyltransferase complex regulatory subunit)
- ENTPD7 (ectonucleoside triphosphate diphosphohydrolase 7)
- ERG28 (ergosterol biosynthesis 28 homolog)
- ERH (ERH mRNA splicing and mitosis factor)
- ERICH5 (glutamate rich 5)
- F10 (coagulation factor X)
- FADS1 (fatty acid desaturase 1)
- FAM241B (family with sequence similarity 241 member B)
- FASN (fatty acid synthase)
- FDFT1 (farnesyl-diphosphate farnesyltransferase 1)
- FDPS (farnesyl diphosphate synthase)
- GAS6 (growth arrest specific 6)
- GGPS1 (geranylgeranyl diphosphate synthase 1)
- GID8 (GID complex subunit 8 homolog)
- GJC1 (gap junction protein gamma 1)
- GLRX5 (glutaredoxin 5)
- GNE (glucosamine (UDP-N-acetyl)-2-epimerase/N-acetylmannosamine kinase)
- GON7 (GON7 subunit of KEOPS complex)
- HGFAC (HGF activator)
- HMGCR (3-hydroxy-3-methylglutaryl-CoA reductase)
- HMGCS1 (3-hydroxy-3-methylglutaryl-CoA synthase 1)
- HMOX1 (heme oxygenase 1)
- HSD17B7 (hydroxysteroid 17-beta dehydrogenase 7)
- HSH2D (hematopoietic SH2 domain containing)
- IDH1 (isocitrate dehydrogenase (NADP(+)) 1)
- IDI1 (isopentenyl-diphosphate delta isomerase 1)
- LAMC2 (laminin subunit gamma 2)
- LAPTM4A (lysosomal protein transmembrane 4 alpha)
- LDLR (low density lipoprotein receptor)
- LGALS1 (galectin 1)
- LIPH (lipase H)
- LPIN1 (lipin 1)
- LRP10 (LDL receptor related protein 10)
- LRP8 (LDL receptor related protein 8)
- LSS (lanosterol synthase)
- LTN1 (listerin E3 ubiquitin protein ligase 1)
- LYPLA2 (lysophospholipase 2)
- MAPK14 (mitogen-activated protein kinase 14)
- MCL1 (MCL1 apoptosis regulator, BCL2 family member)
- MERTK (MER proto-oncogene, tyrosine kinase)
- MICA (MHC class I polypeptide-related sequence A)
- MICB (MHC class I polypeptide-related sequence B)
- MID1IP1 (MID1 interacting protein 1)
- MMAB (metabolism of cobalamin associated B)
- MOSPD2 (motile sperm domain containing 2)
- MSMO1 (methylsterol monooxygenase 1)
- MTPN (myotrophin)
- MVD (mevalonate diphosphate decarboxylase)
- MVK (mevalonate kinase)
- NAV2 (neuron navigator 2)
- NDFIP2 (Nedd4 family interacting protein 2)
- NEU1 (neuraminidase 1)
- NRP1 (neuropilin 1)
- NSDHL (NAD(P) dependent 3-beta-hydroxysteroid dehydrogenase NSDHL)
- PAH (phenylalanine hydroxylase)
- PANK3 (pantothenate kinase 3)
- PAQR7 (progestin and adipoQ receptor family member 7)
- PCSK9 (proprotein convertase subtilisin/kexin type 9)
- PCYT2 (phosphate cytidylyltransferase 2, ethanolamine)
- PEG10 (paternally expressed 10)
- PFDN1 (prefoldin subunit 1)
- PFDN5 (prefoldin subunit 5)
- PFKFB4 (6-phosphofructo-2-kinase/fructose-2,6-biphosphatase 4)
- PHLDA2 (pleckstrin homology like domain family A member 2)
- POLR2J (RNA polymerase II subunit J)
- POLR2M (RNA polymerase II subunit M)
- POMP (proteasome maturation protein)
- PPARD (peroxisome proliferator activated receptor delta)
- PRELID1 (PRELI domain containing 1)
- PRXL2A (peroxiredoxin like 2A)
- RAB40C (RAB40C, member RAS oncogene family)
- RDH11 (retinol dehydrogenase 11)
- REEP1 (receptor accessory protein 1)
- RNF145 (ring finger protein 145)
- RPE (ribulose-5-phosphate-3-epimerase)
- RTN4R (reticulon 4 receptor)
- S100A11 (S100 calcium binding protein A11)
- S100A14 (S100 calcium binding protein A14)
- S100A6 (S100 calcium binding protein A6)
- SARAF (store-operated calcium entry associated regulatory factor)
- SAYSD1 (SAYSVFN motif domain containing 1)
- SC5D (sterol-C5-desaturase)
- SCARB1 (scavenger receptor class B member 1)
- SCD (stearoyl-CoA desaturase)
- SCNN1A (sodium channel epithelial 1 subunit alpha)
- SERPINB8 (serpin family B member 8)
- SERPING1 (serpin family G member 1)
- SH2D5 (SH2 domain containing 5)
- SLC38A2 (solute carrier family 38 member 2)
- SLC41A3 (solute carrier family 41 member 3)
- SLC6A6 (solute carrier family 6 member 6)
- SPRY4 (sprouty RTK signaling antagonist 4)
- SQLE (squalene epoxidase)
- SRD5A3 (steroid 5 alpha-reductase 3)
- SREBF2 (sterol regulatory element binding transcription factor 2)
- SRF (serum response factor)
- STXBP1 (syntaxin binding protein 1)
- SUCO (SUN domain containing ossification factor)
- SYNE4 (spectrin repeat containing nuclear envelope family member 4)
- SYNPO (synaptopodin)
- TACSTD2 (tumor associated calcium signal transducer 2)
- TDRKH (tudor and KH domain containing)
- TIMM13 (translocase of inner mitochondrial membrane 13)
- TIMM8B (translocase of inner mitochondrial membrane 8 homolog B)
- TM7SF2 (transmembrane 7 superfamily member 2)
- TMBIM6 (transmembrane BAX inhibitor motif containing 6)
- TMEM200A (transmembrane protein 200A)
- TMEM41B (transmembrane protein 41B)
- TMEM59 (transmembrane protein 59)
- TMEM97 (transmembrane protein 97)
- TMSB10 (thymosin beta 10)
- TNFRSF10D (TNF receptor superfamily member 10d)
- TNFRSF12A (TNF receptor superfamily member 12A)
- TOMM5 (translocase of outer mitochondrial membrane 5)
- TRIM2 (tripartite motif containing 2)
- TTLL4 (tubulin tyrosine ligase like 4)
- ZKSCAN4 (zinc finger with KRAB and SCAN domains 4)

Down-regulated or lower (140):
LMAN2, RNF220, FUBP1, ACTN2, COA6, MT1X, RGN, SERF2, BAG3, COA3, MYH3, ZNF675, ANGPTL4, VIM, TMEM67, SAPCD2, ASAH1, FXR1, SPDL1, GPRC5C, CRYBG2, LIPA, MYLK, FBXO44, LAMA2,
ODC1, NAGPA, PDSS1, MAX, KHSRP, ZNF672, DNAH12, ACE, KSR2, ENO1, HDAC5, TOP1MT, IFT70B, PWWP3A, SKA3, FBRSL1, PTBP1, CRTC3, CEP63, UBXN1, ALMS1, CLN5, NUDT6, ZNHIT2, TCF3,
TFAP4, ELK1, ZFP36L2, SFXN2, SRSF9, CMC4, TSPAN31, STMN2, IGFBP2, TECPR2, WTAP, PPT1, MCEE, SUMF2, SDF4, MYH4, KMT2B, PTGES, EPB41L1, JPT2, PRDX4, CDKN1B, ARMCX5, AKAP6, EFCAB14,
NAAA, ZNF239, SS18L1, WDR73, ALPK3, ZYX, CD2BP2, CUEDC2, ADGRE2, DUSP7, RSAD1, SDHAF3, MTERF3, SPINDOC, STX1A, ID1, GPRASP2, AZGP1, RETREG1, CHCHD6, HRH1, POLH, TACC3, CDK6, RCN1,
AFG1L, ATXN1L, PRKCSH, MYH7B, CALCOCO1, AADAT, TEDC2, TRIM14, MT2A, DNAH6, BET1L, MED4, KLHL22, CDCA3, BCL3, PNPO, VSIR, IGFBP5, CGNL1, PSME1, TMEM160, BLOC1S3, CALU, PDLIM1, ZNF367,
TOP2A, VAMP4, FKBPL, TRIP11, ACD, ADIPOR1, SYN2, SLC39A14, TBCA, DHRS3, TIPIN, MYH6, CYBA, PDGFC, PPIE

Gene list: Ro 48-8071
